Organism: Mus musculus
Source: Enrichr library RNAseq Automatic GEO Signatures Mouse
Set type: genes differentially expressed between conditions of a GEO RNA-seq study

Up-regulated or higher (250):
1810049J17Rik, 5730455P16Rik, Abca5, Ablim1, Acsl4, Acvr2b, Adam12, Adamts5, Adgre5, Aff4, Agbl1, Alkbh8, Ank2, Ankrd1, Apc, Arfgef2, Arhgef4, Arhgef9, Asb18, Asxl1, Asxl2, Atrn, Atxn7, B3gnt2, Bace1,
BC023105, Bdp1, Bloc1s6, Bltp1, Bltp3a, Bltp3b, Bmpr2, Bpifc, Brwd3, Cast, Ccbe1, Ccdc50, Ccdc9b, Cdc14b, Cdk5rap2, Cep120, Cep85l, Chchd2l2, Cilp, Cnot6, Cpox, Cramp1, Crk, D430041D05Rik, Dennd5b,
Dhx36, Dipk2a, Dmd, Dnmt3a, Dzank1, Ednrb, Eif3j2, Enah, Esrrg, Exoc4, Fam120c, Fam13a, Fem1c, Fgd4, Fgf1, Flvcr1, Fmr1, Fnip1, Frzb, Fsd1l, Galnt2, Gcnt2, Gk, Gm14288, Gm14410,
Gm14418, Gm19065, Gm2026, Gm20431, Gm28043, Gm28437, Gm37515, Gm43540, Gm43802, Gm43960, Gm4724, Gm904, Gpam, Hectd1, Herc1, Hivep2, Hspa1b, Hspb7, Hypk, Igf1, Igf2r, Impa2, Itga1, Itgav, Jak1,
Jrkl, Kcng4, Kcnj2, Kcnma1, Kdm1b, Kdm3a, Kdm5a, Kdm7a, Klhl24, Kmt2c, Large1, Lgr4, Lims1, Loxl4, Lrrk2, Lyz1, Manea, Map1a, Map3k13, Map4k5, Mapkbp1, Marf1, Mars2, Pcm1, Mbnl2,
Med12l, Mef2c, Mfhas1, Mims1, Mpp7, Mrgprh, Mrs2, Msl3, mt-Atp8, mt-Nd2, mt-Nd4l, mt-Nd5, Mtm1, Musk, Myom3, Ncam1, Ndnf, Nedd4, Nin, Nlrc3, Nox4, Ophn1, Osbpl11, Oxsm, Pals1,
Pank1, Pcna-ps2, Pde10a, Pde4d, Pde7a, Pde7b, Pfkfb3, Pgap1, Phex, Phf20, Pigh, Pla2g4e, Pld5, Plxna4, Plxnb3, Polh, Pon3, Ppfibp1, Ppfibp2, Ppip5k1, Ppp1r12b, Ppt1, Pptc7, Prkce, Prkg1,
Prps1l3, Prune2, Ptpn3, Qki, Rab15, Ralgapa1, Rap1gap, Raph1, Rasgrp3, Rbms3, Resf1, Rock2, Rsph3a, Sacm1l, Sacs, Serac1, Sertad2, Sgcd, Shroom2, Sik2, Skil, Slc25a30, Slc28a2b, Slc9a7, Slco5a1,
Smg1, Snx29, Spred1, Sptbn5, Sugp2, Sync, Taco1, Tagap1, Taok1, Tbc1d24, Tcte2, Tlcd4, Tln2, Tm6sf1, Tnfrsf19, Tnrc6b, Tpp2, Trak2, Ttc14, Ttc28, Ttll4, Tubgcp4, Usp9x, Vgll3, Vps13c,
Wdfy2, Wdr44, Wdr7, Wnk1, Xirp2, Xrn1, Ythdc2, Zbed6, Zbtb33, Zbtb38, Zfp106, Zfp266, Zfp280c, Zfp385b, Zfp454, Zfp52, Zfp654, Zfp871, Zfp942, Zfp960, Zfp971, Zfp973, Zfx, Zim1, Zyg11b

Down-regulated or lower (250):
Mall, Rpl18, Sap25, Pmvk, Fam20a, Zfp760, Psmb5, Apod, Fndc10, Gpx3, Pagr1a, Capg, Rarg, Cytl1, Cldn5, Rpl32, Id3, Ftl1, C1qtnf4, Get4, Ces1d, Mdk, Mzt2, Zdhhc4, Tagln,
Gcat, Tmsb15l, Zfp773, Dolpp1, Acot7, Jchain, Elob, Gadd45b, Limd2, Phospho1, Gm13092, Spns2, Phc2, Gm4332, Dstn, Ca11, Mif, Ivd, Ergic3, C1qtnf12, Selenom, Psg23, Wnt4, Tspo, Sox18,
Tnnc2, Fcgrt, Pdcd5-ps, Cwc15, Ppp1r11, Hmgn2, Tmem205, Tbkbp1, Fam3a, Apoe, Gdf1, Rpl29, Nans, Sec61b, Xrcc1, Rpl10-ps3, Ly6a, Llph-ps2, Gstm1, Dpcd, Ier2, Eln, Gm57858, Ogfod2, Dnajc17,
Epha5, Gm12918, Pcdhga8, R3hcc1, Ccl8, Nme3, Sf3a2, Rnd2, Mrpl23, Pmm1, S1pr4, Crip1, Tmem242, S100a6, Prkn, Tagln2, Zfas1, Gm26712, Ermard, Fcor, Ppp1r1a, Gm13292, Wbp1, Nupr1, Ggnbp1,
Cln6, Zc3h8, Psme2, Cox6a1, Marcksl1, Arl3, H2-T22, Egfl7, Ifi27l2a, Rpl8, Pcna, Tafa5, Slc75a1, Esd, Rdm1, Npc2, Gadd45a, Magohb, R3hdm4, Nnmt, Nubp2, Slc6a9, Polr3gl, Ifitm10, Spa17,
Gm8242, Trim54, Tma7, Baiap2l2, Bst2, Rassf1, Rabac1, Igkc, Gm11517, Adrm1, Drap1, Zmat5, Ackr1, Rps16-ps2, Gm4654, Ddrgk1, Bub1b, GM28048, Bscl2, Igsf8, H2-K1, Dynlt1b, Peds1, Scamp4, Gm10443,
Ly6c1, Apoc1, Mrps10, Cirbp, Il17rc, Plvap, Khk, Itgb1bp1, Ly6e, Cox6a2, Ndufs5, Tst, Myl9, Fabp4, Syngr1, Cnksr1, Selenow, Lrg1, Rpl35, Cdk4, Acbd4, Tmem232, Zdhhc12, Hsd17b14, Npdc1,
Myg1, Polr1h, Prr13, Eif3j1, Fuca1, Pym1, Dnph1, Dpysl2, Rbm3, Cuedc2, Bmyc, Rrp7a, Chchd5, Lbhd1, Irf1, Atrip, Ccdc124, RP23-220F20.2, Gstm2, Orai3, Bet1, Txn1, Ccdc32, Cpsf4, Eif4ebp1,
Arl4d, Mgst3, Rnf126, RP23-325D10.3, Nfkbib, Scx, Fbxw9, Usf1, Hes1, Prkar1b, Cacng1, Ifitm3, Coa8, Dctpp1, Hoxd8, Cntn1, Ctnnbip1, Psmd8, Bacc1, Cpz, Ddah2, Exosc3, Cdc42ep5, Smco4, Dlk1,
Angptl6, Tmem88, Yipf2, Nasp, Tmem141, Nabp2, Tsacc, Krtcap2, Jmjd7, Junb, Ubxn6, Dgat1, Pbld2, H2-D1, Rpl22, Chp1, Fance, Uqcc3, Trmt112-ps2, Ccnk, Crip2, Cfd, Sco2, Lhpp, Tagap

Set: Bubr1 Allelic Mva Progeria GSE134781 2
Study: GSE134781
